Set: CPC006 HCC15 6H-BRD-K10705233-40.0
Species: Homo sapiens
Database: Enrichr library LINCS L1000 Chem Pert
Set type: genes differentially expressed after treatment with a drug or compound
Resource: https://clue.io/

Up-regulated or higher (101):
DNMT1, ABCA6, SNAPC3, GYS1, POLR3F, OR10J1, P2RY13, KAZALD1, ZXDC, CCL25, ITGA4, SLC17A2, PODXL, SSTR3, JPT2, SFRP1, TLL2, SLC3A2, ABI2, SLC38A6, PPP1R14B, ZXDB, RIMS2, ARID4B, ZWINT,
SLC22A1, CPD, SOD2, RFPL2, PATJ, LDOC1, LILRA5, C2CD5, SLC29A1, AKR1C1, KCNJ12, PLXNA1, SRPK3, EPHA3, PLSCR4, SQLE, VEGFA, POU3F2, SERPINB3, OSBPL7, SEC23A, SRGN, RNASEH2A, RPL18, C5,
SPINK2, LHCGR, CEP76, TAPBPL, RFX1, PLXDC1, TANC2, PAX4, SLC30A10, ADH5, WSB2, ZWILCH, SRC, SPPL2B, PLSCR2, IGF1R, TBC1D1, CDH3, INO80B, BTF3P11, SPN, PKLR, ASB4, CBLL1, RPL28,
ZSWIM1, FERMT2, INF2, APEH, TALDO1, ASRGL1, PGAM1, TRIM13, TCP11L1, MOG, UBQLN2, PLXNB1, IL1RN, NQO2, IPO7, PARD3, SIKE1, PLP1, ZSCAN5A, APOE, KDM3A, PLCE1, LLPH, IGKC, AP1S1,
ATP2C1

Down-regulated or lower (33):
- HNRNPL (heterogeneous nuclear ribonucleoprotein L)
- DLGAP1 (DLG associated protein 1)
- ATXN7L1 (ataxin 7 like 1)
- CUL9 (cullin 9)
- EED (embryonic ectoderm development)
- ADCK2 (aarF domain containing kinase 2)
- ALCAM (activated leukocyte cell adhesion molecule)
- H4C4 (H4 clustered histone 4)
- AQP1 (aquaporin 1 (Colton blood group))
- CLINT1 (clathrin interactor 1)
- CPNE6 (copine 6)
- ABCF3 (ATP binding cassette subfamily F member 3)
- BTF3 (basic transcription factor 3)
- MYLK (myosin light chain kinase)
- ELK4 (ETS transcription factor ELK4)
- BLK (BLK proto-oncogene, Src family tyrosine kinase)
- ASAP3 (ArfGAP with SH3 domain, ankyrin repeat and PH domain 3)
- HCN2 (hyperpolarization activated cyclic nucleotide gated potassium and sodium channel 2)
- GPAA1 (glycosylphosphatidylinositol anchor attachment 1)
- DSP (desmoplakin)
- MELK (maternal embryonic leucine zipper kinase)
- MTERF3 (mitochondrial transcription termination factor 3)
- HCG4B (HLA complex group 4B)
- ACYP2 (acylphosphatase 2)
- GHITM (growth hormone inducible transmembrane protein)
- RETREG2 (reticulophagy regulator family member 2)
- ARHGAP25 (Rho GTPase activating protein 25)
- MYDGF (myeloid derived growth factor)
- ATF4 (activating transcription factor 4)
- RASGRF1 (Ras protein specific guanine nucleotide releasing factor 1)
- CYP1A1 (cytochrome P450 family 1 subfamily A member 1)
- HEATR1 (HEAT repeat containing 1)
- SGF29 (SAGA complex associated factor 29)
